Gene list: CPC009 A549 24H-BRD-K14027855-10.0
Species: Homo sapiens
Database: Enrichr library LINCS L1000 Chem Pert
Set type: genes differentially expressed after treatment with a drug or compound
Resource: https://clue.io/

Up-regulated or higher (59):
- NPR1 (natriuretic peptide receptor 1)
- EHBP1 (EH domain binding protein 1)
- ACSF2 (acyl-CoA synthetase family member 2)
- IFT122 (intraflagellar transport 122)
- ACTL7A (actin like 7A)
- CPD (carboxypeptidase D)
- COX7A2 (cytochrome c oxidase subunit 7A2)
- COX7B (cytochrome c oxidase subunit 7B)
- ALMS1 (ALMS1 centrosome and basal body associated protein)
- KRT31 (keratin 31)
- GNA11 (G protein subunit alpha 11)
- ABI2 (abl interactor 2)
- ITGA8 (integrin subunit alpha 8)
- HMOX1 (heme oxygenase 1)
- AGL (amylo-alpha-1,6-glucosidase and 4-alpha-glucanotransferase)
- KRT4 (keratin 4)
- FBXO11 (F-box protein 11)
- RPAIN (RPA interacting protein)
- L1CAM (L1 cell adhesion molecule)
- LAX1 (lymphocyte transmembrane adaptor 1)
- IL21R (interleukin 21 receptor)
- GPATCH1 (G-patch domain containing 1)
- KIFC3 (kinesin family member C3)
- SIGLEC8 (sialic acid binding Ig like lectin 8)
- CHML (CHM like Rab escort protein)
- ARHGAP35 (Rho GTPase activating protein 35)
- IMPG1 (interphotoreceptor matrix proteoglycan 1)
- FERMT2 (FERM domain containing kindlin 2)
- COL14A1 (collagen type XIV alpha 1 chain)
- HCRT (hypocretin neuropeptide precursor)
- ARHGDIA (Rho GDP dissociation inhibitor alpha)
- VIPAS39 (VPS33B interacting protein, apical-basolateral polarity regulator, spe-39 homolog)
- ARF6 (ARF GTPase 6)
- DOCK6 (dedicator of cytokinesis 6)
- ABCA6 (ATP binding cassette subfamily A member 6)
- KCNJ12 (potassium inwardly rectifying channel subfamily J member 12)
- LONP2 (lon peptidase 2, peroxisomal)
- SLC25A46 (solute carrier family 25 member 46)
- GREM2 (gremlin 2, DAN family BMP antagonist)
- COCH (cochlin)
- AMDHD2 (amidohydrolase domain containing 2)
- TADA3 (transcriptional adaptor 3)
- CEP76 (centrosomal protein 76)
- CCDC30 (coiled-coil domain containing 30)
- ZNF862 (zinc finger protein 862)
- EPHA3 (EPH receptor A3)
- RENBP (renin binding protein)
- HTR3A (5-hydroxytryptamine receptor 3A)
- ULK2 (unc-51 like autophagy activating kinase 2)
- NOS2 (nitric oxide synthase 2)
- NCKAP1 (NCK associated protein 1)
- SNCA (synuclein alpha)
- CETN3 (centrin 3)
- ITSN1 (intersectin 1)
- KBTBD11 (kelch repeat and BTB domain containing 11)
- TOR1AIP1 (torsin 1A interacting protein 1)
- CBLL1 (Cbl proto-oncogene like 1)
- CLN3 (CLN3 lysosomal/endosomal transmembrane protein, battenin)
- ITGA4 (integrin subunit alpha 4)

Down-regulated or lower (128):
LAGE3, BOP1, ZMIZ1, FCAR, AP1S2, TATDN2, FEZ2, CCND3, NPBWR2, BCKDK, BABAM2, MELK, BTK, CENPM, ERAP1, ASB4, RSRP1, BCL6, GATA4, ACOX1, MMP1, NPRL2, SGCB, MRPS2, EHMT1,
ANK2, EHD1, NR2F6, NOP14-AS1, HK1, CCHCR1, CDK1, LINC01558, PMP22, VAT1, AAK1, EXT2, MAMLD1, LIN7A, BCAN, BCL10, CLDN7, MIF, CALCB, BCL3, BZW1, PSME2, HAGH, CCL5, FGFR3,
ST3GAL6, BAHD1, ATP5MJ, UBE2L6, ERN1, REX1BD, LAMA3, APOE, CHN2, ADSL, ADCY2, HMGCS1, ABCG1, TRAPPC14, GNB5, FOLH1, HS2ST1, DRAM1, AOAH, EPS8, FAM184A, BLVRA, CDK16, ATP6AP2, CGGBP1,
FST, NALF2, GFI1B, TAFAZZIN, PNLIPRP2, DENR, PMPCA, CGREF1, DYNLL1, DECR1, UBE3C, ZDHHC6, APOOL, AMIGO2, IFNA2, ITGB3, GNAS, CLDN18, ARRB2, BTD, HFE, FZR1, GYPA, SLC37A4, PLA2G4A,
ADAM22, CASP3, KLHL35, ADM, SATB1, CCNB1, TPD52L2, ADAM28, KHDC4, AP1S1, PSME3IP1, AGA, HCG4B, BECN1, DBP, DCAF8, CXCR4, TMEM109, BHMT2, SLC35F2, CNGB3, PCK2, TMEM258, ALOXE3, ITGB5,
ADGRB1, INPP1, GHRHR
